Organism: Homo sapiens
Source: Harmonizome dataset LINCS L1000 CMAP CRISPR Knockout Consensus Signatures
Set type: gene perturbation
Association: gene-gene associations by differential expression of gene A following perturbation of gene B
Measurement: gene expression by L1000 assay

Increased expression (250):
CA2, DNAJA3, EEF1A2, SPRED2, RTN2, TTN, PLAAT3, HSPB8, CKM, TNNI2, OBSL1, CX3CR1, ACTA1, PILRB, CXCL14, PBX3, IMPA2, ACTC1, NEAT1, MYBPC1, MYL1, TNNI1, KLHL41, CHI3L1, LY6E,
APOD, PDLIM5, BEX1, SLC38A1, KRT7, FGG, KAZN, AMDHD2, AGT, TNNT1, GNA11, ADCY9, CHST2, PLPP2, IRAK1, MYL2, S100A4, DES, TNNC2, TNNC1, TIMM17B, MED13, MYL11, MYBPC2, ACSL1,
MTCL1, COPS7A, ACIN1, TPM3, TNS3, AKT1, RND3, MEIS1, ENO3, ACADVL, CBS, HSD17B2, MGLL, CCNL2, MYH3, MYOT, RAD23A, RAP1GAP, MTA1, KANK1, MYOF, PGGHG, TCF4, SETBP1, GAS1,
GAL, PTP4A3, ETS2, SNRNP70, ANKRD10, TNC, TYMP, NEFM, HSPA1A, SLC1A3, MAPT, ATP2A2, DAPK1, SLC2A6, PYGL, HSPB3, PTN, CSRP3, WEE1, DDX21, LAMP5, LMNB2, YBX3, DNMT1, SMPX,
ELAC2, CDC34, ID2, KRT17, PXDN, GABBR1, APLP2, SNTB1, ADCY1, TNNT3, MTUS1, PMP22, HMGCS1, POLR2E, AGAP1, REEP1, ERBB3, PKD1P1, PLXND1, FLRT3, AHNAK, ACO2, ACTN2, KRT8, RBFOX2,
DMPK, PDE4DIP, TIMP1, HOOK2, OGT, GAREM1, ARID1A, PLK2, NPIPA1, ANXA10, ATP2A1, MAP7, SFTPB, LAT2, RXRA, P2RX4, XPO7, COLEC12, KIF13B, CA3, TLK2, KIF1A, DDX3X, IRS1, SERPING1,
MUC5B, SLC4A4, TRPM4, ABCB6, TRIP6, TENM3, SLCO4A1, SCRIB, FADS3, PFKM, PCGF3, NADK, TFF2, SLIT2, DTX4, ERBB2, TLN1, PTPRE, CTSE, TGM3, MEX3D, DGKD, KIF5B, NNT, SUGP2,
ABCC3, CRYAB, NECTIN3, RET, MYH2, MT1M, RNH1, CTPS1, NCF1C, SLC75A1, TTC39A, PSCA, MET, RYR1, LSR, PPL, TLE2, EPS8L2, SLC4A2, NCOR2, OSBPL10, ANXA2, CBX6, RGS16, VAMP1,
FZD5, IRF8, MYBPH, AP3D1, GSN, RBMS1, RIN2, TP53BP2, LGALS4, MYC, TMEM259, SASH1, SLITRK5, HIC2, GOLGA8A, POR, GABRE, COL4A2, SLC39A6, TGFB1, MB, ANOS1, ADGRL1, TSPO, ZDHHC11,
IL17B, HELZ, ANAPC2, CTSL, SCD5, ITGA7, SCGB2A2, HSPA9, NPY1R, STX1A, MAPK6, GRB14, OXA1L, MCM2, EPHB6, PLXNB1, IVD, IGSF3, FARP1, SOX11, GTF3C1, PPP1R1A, CTBP1, ACVR1B, HMG20B

Decreased expression (250):
PTK2, LCN2, PRKACB, HERPUD1, MLF1, SRGN, TNFAIP3, IKBKE, NEDD9, MPO, THBS1, SPARC, CD48, FAM171A1, METRN, KLRB1, GOLT1B, OLFM4, CCL20, CD52, CETN2, TUBA1A, ERAP2, BPHL, TOB1,
ARHGAP15, HLA-DQA1, CXCL8, TBC1D15, RBM3, ACTA2, ADD3, LY75, LPAR6, ZBTB10, BCL2A1, IL2RG, PPP2R3C, SORL1, CARMIL1, CKS2, GIMAP6, RNF144A, MAP2K6, GGH, PDIA3, IFT52, TSNAX, NMRK1, RARRES1,
JAG1, MMP10, NANS, EHF, NSL1, TMEM14B, GTF2H5, JCHAIN, CCNG1, F2R, ADH1B, CD3D, PLN, CD96, CD59, PTGES, FAR2, PLGRKT, STK10, GPM6B, SEC23A, FYB1, MMP12, MAD2L1, ECI2,
CD2, CDC42, C6orf62, TRIM38, CAMK2N1, CEMIP, TOX, ATF3, SLC35A3, ITK, RLIG1, COMMD8, LYRM4, PFDN5, TBPL1, RPA3, GLIPR1, ATP5F1E, TFDP2, BCL10, PDCD4, ADH5, PRPF4, PLAT, ERP44,
CYP1B1, ROBO1, CYTIP, FEZ1, PIK3IP1, CSTA, GYPC, LXN, IRF6, BDH2, CLCA1, CYTL1, LSM5, BNIP3L, BIRC3, ALCAM, TCEAL9, PITPNC1, ACP5, ZNF184, GCA, TSPAN31, LIMS1, TXNDC9, REEP5,
FKBP14, GOLGA7, ACP6, RNASE6, SERPINE2, FBLN5, PHF20, LCK, CPA3, IFT25, SMURF2, GIMAP4, EFNB2, COMP, THYN1, INHBA, C1orf54, KRCC1, BANK1, TMEM204, ENTPD1, MAT2B, WFDC2, TMEM50B, LEFTY1,
ESD, CNIH1, RGS10, HMGN4, BBX, ITM2A, PCK1, HSD11B2, WIPF1, DDHD2, DACH1, HLA-F-AS1, ARF4, IFITM1, AMPD3, ATOX1, ARL3, DCUN1D4, CD27, PENK, SIRT5, IL1A, MAGT1, CRYL1, EVI2A,
FAIM, AUTS2, NAP1L1, HTRA1, ECM2, GNG4, SCGB1A1, BTG3, LTB, DAD1, GPR171, UBE2E3, SRPX2, TNFSF13B, CST7, PLPBP, SAT1, ITGA4, AP3M2, FXYD5, MMP3, CCNB1IP1, ZFAND1, IFT20, CRELD2,
TMEM106B, SLC25A46, STK17A, DERL2, CTSS, ACOT7, ICA1, GSTO1, ZBED8, PRELP, GALNT6, TGFB1I1, RFK, ALG5, TENT5C, BEX3, CLDN8, TP53TG1, TUBB2A, UBE2C, FRZB, SKP1, IL7R, GPR65, SLC44A4,
DNAJB9, MDK, SLC30A9, SIRPG, SKIC8, ADAM9, LSM2, RGS1, GLS, RNPS1, COPS4, RPP40, NAT1, EFCAB11, TIMM9, CDKN1B, TMX4, KYAT3, PADI2, DKK3, MSMO1, CALM3, GUK1, BCL11A, MANF

Gene list: BEST1
bestrophin 1. This gene encodes a member of the bestrophin gene family. This small gene family is characterized by proteins with a highly conserved N-terminus with four to six transmembrane domains. Bestrophins may form chloride ion channels or may regulate voltage-gated L-type calcium-ion channels. Bestrophins are generally believed to form calcium-activated chloride-ion channels in epithelial cells but they have also been shown to be highly permeable to bicarbonate ion transport in retinal tissue. Mutations in this gene are responsible for juvenile-onset vitelliform macular dystrophy (VMD2), also known as Best macular dystrophy, in addition to adult-onset vitelliform macular dystrophy (AVMD) and other retinopathies. Alternative splicing results in multiple variants encoding distinct isoforms.[provided by RefSeq, Nov 2008] (NCBI Entrez Gene Database, 7439)
Link: https://ncbi.nlm.nih.gov/gene/7439
